# PIK3CA

Organism: Homo sapiens
Source: Enrichr library LINCS L1000 CRISPR KO Consensus Sigs
Set type: genes differentially expressed after knockdown, knockout, mutation or overexpression of the named gene
Resource: https://maayanlab.cloud/sigcom-lincs/#/Download

Up-regulated or higher (248):
ABCA8, ABCG1, ABCG2, ACOT9, ACTC1, ADAM15, ADAMDEC1, ADAMTS5, ADGRG6, ADH1B, ADIRF, AGR2, AKAP12, AKAP8L, AKR1A1, AKR1B10, AKR1C1, AKR1C2, AKR1C3, ALCAM, ALDH1A1, ALDH1A2, AMDHD2, AMIGO2, ANG,
ANXA4, AREG, ARHGAP29, AXL, BAD, BEX3, BLNK, BMP6, C1R, C1RL, CAPG, CAPNS1, CARHSP1, CASP10, CAVIN2, CCNB1, CD151, CD34, CD44, CD9, CD99, CDC42, CERS2, CHI3L2, CHRDL1,
CIB2, CLEC10A, CLEC2B, COLEC12, CPQ, CPVL, CRIP1, CRK, CST3, CTSK, CTSO, CXCL5, CXCL6, CYBRD1, CYFIP1, CYP4F11, DACH1, DALRD3, DCN, DES, DLST, DNASE2, DPYSL2, DPYSL3, DUT,
ECI2, EDN3, EFHD2, EHBP1L1, ELK3, ELP5, EMP3, ENO2, ERAP2, ESD, F12, F2R, FABP4, FCER1A, FCGRT, FGL2, FHL1, FKBP10, FST, FUCA1, FXYD5, G6PD, GAS6, GASK1B, GATA3,
GLTP, GPX2, GSN, GTF2H4, HACD1, HEXB, HHEX, HMGCS2, HNRNPA0, HOPX, HOXC6, HPGD, HSD17B6, HSPB1, ID1, IGF1, IKZF1, IL13RA2, IMPDH2, IRF6, IRF8, ITGA6, JAM3, KCTD12, KLF4,
KRT19, KRT7, LEPR, LGALS1, LPP, LRBA, LTBP2, LTBP3, LTBR, MALL, MAN2A1, MAP7, MBOAT7, MCUB, MEF2C, METRN, MFAP5, MLF1, MMP7, MMRN1, MOXD1, MS4A6A, MSL1, MTMR11, MYH11,
MYLK, MYO5C, MZB1, MZT2A, NDUFS7, NFATC4, NME4, NNMT, NPM3, NR3C1, NSMF, NTAN1, NUP85, P4HTM, PBK, PCCB, PDIA3, PDLIM2, PHYH, PIP, PLBD1, PLEKHF2, PLEKHJ1, PLPP3, PNKP,
POF1B, POLR2I, PON3, POU2AF1, PRKACB, PRMT1, PRNP, PROCR, PRR7, PSAP, PSMD3, PTGES, PTGS2, QPCT, RAD23B, RAMP1, RARRES1, RBM3, RELB, RNASET2, RNF167, RNH1, RPL39L, S100P, SECTM1,
SERPINB5, SERPINF1, SFXN3, SI, SLC2A4RG, SLC38A1, SLC44A4, SLIT2, SMARCD2, SNCA, SNRPB, SOD2, SORBS3, SPAG4, SQOR, SRPX, SSX1, TAGLN2, TCF4, TFF1, TFPI, TGFBR2, THBS2, TM4SF20, TM9SF3,
TMEM243, TNFAIP2, TNFRSF17, TNNT1, TPD52, TRAPPC3, TSEN34, TSPAN1, TSPAN31, TSPAN4, TSPAN6, TSPAN7, TSPAN8, TUBA1A, UBE2S, UGT2B15, USP7, VCAM1, WIF1, WWTR1, ZKSCAN1, ZNF768, ZNF91

Down-regulated or lower (246):
ELANE, WWC3, HNRNPA2B1, RBM34, HNRNPA1, AUTS2, SFPQ, RGS3, AFF1, CDHR1, CTH, TAX1BP1, NFIB, PSMB5, MAMLD1, SRPRA, FNDC3B, IGFBP5, TIMM17A, CBX1, ACSL1, FOSL2, STX3, EGR1, ATP1B3,
ISL1, VTCN1, TMPRSS3, WASHC4, CDC20, ATP6V1A, PROM1, PFKFB3, ORM1, PGS1, SCGB2A1, MT1X, GALNS, SEC14L1, ZNF586, HP, KCNK3, BBOX1, ATP6V1G1, ACIN1, HACD2, SEC61B, LSM5, MCTP2, GYG2,
UQCRB, PLEKHB2, E2F2, DCT, RIDA, COQ8A, RET, PLCB4, CCT6A, PRKCA, RRAGD, PSMD12, CADM1, SAMSN1, MEIS1, PEG10, TBC1D16, FOXJ3, FAM149A, AZU1, CASP3, CRISP3, CYCS, FOLR1, DTX4,
LYST, ZFAND5, KDM5A, VPS41, ASAH1, TBX2, SPP1, WDR26, CS, SRD5A1, DDIT3, UPF2, ZNF331, XPO7, ADCY1, UNC119B, EPHX1, ARMCX3, ATF3, FNBP1, COBLL1, FRS2, PHLDA1, SNAP25, IFRD1,
CST7, GRWD1, ASRGL1, FGG, JARID2, EGFL6, MMP8, SDCBP, CLCN4, TIMP4, CHI3L1, STK10, ITPKB, CCNB2, WT1, ANKRD11, NRIP3, RPL10, NXF1, SOS1, RHOBTB3, FNBP4, ARHGAP32, UBAP2, BCAT1,
ST3GAL6, KDM5D, CHMP4A, CLDN10, KLK11, DNAJA3, ANKS1A, SERPINH1, ARG2, RNF38, PAK1IP1, ERBB3, LGALS3, SEC61G, HMOX1, MDN1, IL1RN, FOCAD, S100B, S100A9, PLIN2, PIK3R3, EIF1AY, PTN, TFRC,
ELOC, TAOK3, NVL, SYNJ1, THBS1, DNAJA1, NAV2, ST3GAL1, SLC24A3, ACAD8, AGO2, OXA1L, SCGB1D2, RYBP, CLEC5A, CRISPLD2, AGT, APOBEC3B, CCR7, RBP4, ESRRG, SAFB2, CNOT4, LRRC17, ALOX5,
AGTPBP1, PUM3, ADM, JMJD6, VTN, HMGN3, CNIH4, CSRP2, NFAT5, PPP1R1A, PKM, LPL, CEACAM1, LRRN3, PPM1H, TIMM8B, AQP3, G0S2, PPP2R2B, VLDLR, CCL4, NFX1, CEMIP2, G3BP1, KIF1A,
RBP1, BTN2A1, PODXL, RNF4, TUBB2B, APBB2, DKC1, COL11A1, RAB5B, PNN, NCOA2, RANBP6, LAPTM4B, DDX42, APOA2, IVNS1ABP, RBM15, PSMA7, TEAD1, SLC36A1, RABGGTB, ATP6V1D, CDH1, MLLT11, GAPDH,
KPNA2, SNX11, GGCT, UBFD1, CAP2, STX18, SERPINA1, VEGFA, RCL1, NR4A2, GALNT2, STXBP6, NCAPD3, ZNF804A, PDZD2, LANCL2, AP1G1, AVL9, HSPA1A, CDC37L1, ABHD5
